# A549 BELINOSTAT 100NM 72H

Organism: Homo sapiens
Source: Enrichr library Sciplex Drug Perturbation Signatures 2025
Set type: genes differentially expressed after treatment with a drug or compound
Resource: https://jaspar.elixir.no/

Up-regulated or higher (500):
ABCC1, ABCC2, ABCC3, ABCC4, ABHD3, ACBD3, ACYP2, ADRA1B, AFG2A, AGPAT3, AHCYL2, AHI1, AHNAK2, AK1, AKR1B1, AKR1B10, AKR1C1, AKT3, ALCAM, ALPK2, ANAPC16, ANK3, ANKRD30BL, ANKRD44, ANKS1A,
ANXA4, APBB2, APP, APTX, ARF4, ARHGAP18, ARHGAP24, ARHGAP29, ARHGAP5, ARHGAP9, ARL15, ARL5B, ASAP1, ATAD2B, ATE1, ATIC, ATOSA, ATP1B1, ATP6AP2, ATP6V0A1, ATXN1, ATXN3, AVPI1, B4GALT1, BAIAP2L1,
BANP, BAZ1A, BAZ2A, BCAS2, BCAS3, BCL2L1, BCL2L13, BCL3, BICD1, BICDL1, BMERB1, BMPR1B, BRWD1, BRWD3, BTAF1, BTBD7, BTRC, C5, CACNA2D1, CACNG8, CADM1, CAMK2D, CAMKMT, CAPN2, CAPN8,
CARD8, CCNY, CD59, CD81, CDC42BPA, CDH17, CDK17, CDK19, CDR2, CEACAM1, CEMIP2, CFDP1, CHD9, CHFR, CHGB, CHKA, CHPT1, CLDN2, CLIP2, CLSTN1, CLU, CNNM1, CNTN1, COG7, COL4A3,
COL4A4, COL4A5, COL5A2, CP, CPEB2, CPLANE1, CSTPP1, CTNND1, CTSD, CUEDC1, CYBA, CYP20A1, CYP24A1, CYSTM1, DAPK1, DCAF10, DCBLD1, DCLK2, DCLRE1C, DDAH1, DHX32, DNAAF9, DNAJC7, DNASE2, DNM3,
DNPEP, DOCK1, DOCK4, DPP8, DPYSL2, DSCAML1, DST, DSTN, DUSP5, DYNC2LI1, EDN1, EFR3B, EGFR, EGR1, EHBP1, EIF4G3, EMC10, EMC3, ENAH, ENOSF1, ENSA, EPB41L4A, EPHA2, EPHX1, EPS8,
ERC2, ERCC1, ERI3, ESYT2, ETF1, EXOC6B, FAF2, FAM117B, FAM13B, FAM222B, FAM234A, FBXL17, FBXL20, FBXO17, FCGBP, FCHSD2, FDPS, FGD6, FHL2, FMNL2, FN1, FNDC3B, FOSB, FOSL1, FOXO1,
FOXP1, FRMD3, FRY, FXYD2, G3BP2, GABARAPL1, GABPB2, GALK2, GALM, GALNT10, GDF15, GLS2, GNE, GPRC5A, GPX2, GRID1, GSN, GTF2IRD2B, HAVCR1, HBP1, HDAC8, HEATR5A, HGD, HIF1A, HIP1,
HMGCR, HNF4G, HOMER2, HORMAD1, HP1BP3, HPGD, HPS3, IGFBP4, IL18, INAVA, INPP4B, IP6K2, IQSEC2, ITGAV, ITM2C, ITPKC, KANK1, KCNT2, KDM2A, KDM6A, KIF3C, KIFC3, KLF3, KLF7, KLHL24,
KLHL5, KLHL8, KMT5B, LIMA1, LIMCH1, LIMS1, LITAF, LMBR1, LNX1, LPP, LRBA, LRMDA, LRP10, LRRC23, LRRC28, LRRK2, LTBP1, LUZP1, LYST, MACROD2, MAML3, MAN2C1, MAP2K4, MAP3K14, MAP4K3,
MBD5, MBNL1, MBNL2, MCTP1, MDM2, MEGF8, MEGF9, METTL15, MFGE8, MFSD6, MGLL, MIA2, MIPOL1, MITF, MKLN1, MLH3, MLLT10, MLLT6, MORF4L1, MRTFA, MRTFB, MUC13, MVB12B, MYH9, MYO1D,
N4BP2L2, NAMPT, NAPEPLD, NBEA, NBR1, NCEH1, NECTIN2, NEDD4, NFAT5, NFATC2IP, NFIA, NFIB, NOVA1, NPEPPS, NQO1, NR1D2, NR4A1, NRG1, NRIP1, NRP2, NSMCE2, NT5C2, NUAK1, NUAK2, OGA,
OSGIN2, PACS1, PALS1, PAPPA, PAQR5, PATJ, PCDH9, PCDHB16, PCED1B, PCNX2, PCSK5, PDE1C, PDE8B, PDLIM1, PELI2, PHF21A, PHTF2, PI4KA, PIBF1, PITPNM2, PKN2, PLCB1, PLCB4, PLCE1, PLCXD3,
PLEKHH2, PLOD2, PLPP1, PMEPA1, PNPLA8, POLR2J3, PPA2, PPARG, PPP1R21, PPP1R9A, PREPL, PRICKLE2, PSME4, PTBP3, PTEN, PTGR1, PTP4A1, PTPN4, PTPRK, R3HDM2, RAB1A, RAB3IP, RAB7A, RALGAPA1, RAPH1,
RBM39, RBM4, RBMS2, RERE, RFX3, RGS12, RHPN2, RIOK3, RNF115, RNF169, RNF170, RNF213, RNF217, RNF220, RPRD2, RPS6, RSU1, RTN4, RXYLT1, S100PBP, SCMH1, SCN9A, SEC31A, SEL1L3, SEMA3C,
SERPINE1, SERTAD2, SESTD1, SETBP1, SGMS1, SHPRH, SIDT1, SIPA1L1, SIRT2, SKIL, SLC12A6, SLC19A1, SLC22A23, SLC25A21, SLC25A29, SLC2A13, SLC35B4, SLC35E3, SLC35F3, SLC36A4, SLC38A1, SLC38A2, SLC38A9, SLC39A6, SLC5A3,
SLC7A5, SLMAP, SMARCA1, SMIM14, SMYD3, SNRNP70, SNX25, SOS2, SOX4, SOX9, SPACA6, SPATA6L, SPATS2, SPINT2, SPPL3, SQSTM1, SREBF2, SRGAP1, SSBP2, SSH2, STAT3, STAT5B, STK39, STX5, SYNE1,
SYNGAP1, SYNJ2, SYT1, SYTL2, TACC1, TANC2, TAOK3, TAX1BP1, TBC1D5, TBC1D8, TCF12, TGFB1, THSD7A, TIGAR, TIMM9, TIPARP, TM4SF20, TMC7, TMEM41B, TNFRSF10B, TNFSF15, TNS3, TOM1L2, TOP3A, TPD52L1,
TPM4, TRA2A, TRAK2, TRAM1, TRAPPC9, TRIM56, TRIP4, TSG101, TSPAN3, TTC1, TTC6, TTLL10, TXN2, TXNRD1, UACA, UBE2H, UBE4B, UBXN2A, UGDH, UGGT2, ULK1, UNC13B, UNK, USP34, USP9Y,
UTRN, VASP, VCL, VEZT, VPS13C, VPS8, VSIG10, VWA8, WDR20, WDR35, WIPI1, WWOX, WWP1, WWTR1, YIPF4, ZBTB20, ZCCHC7, ZER1, ZFP36L1, ZKSCAN1, ZMAT4, ZMYM4, ZNF146, ZNF655, ZYG11B

Down-regulated or lower (500):
ABTB2, ACLY, ACSL3, ACTG1, ACTN4, ACVR1, ADAM10, ADAM17, ADCY8, ADNP, AFF1, AGAP1, AGR2, AKAP12, AKR1C2, AKR1C3, ALDH1A1, ALDH2, ALDH3A1, ALDH7A1, ANKRD11, ANP32A, AP2B1, ARFGEF1, ARHGAP11B,
ARHGAP26, ARHGAP35, ARHGEF28, ARID1B, ARID2, ARID4B, ASCC3, ASH1L, ASPM, ATAD2, ATP2A2, ATP2B1, ATP5F1B, ATXN2, BABAM2, BASP1, BAZ1B, BCL9L, BCLAF1, BIRC6, BORCS5, BRAF, BRCA1, BRCA2, BRD4,
BRI3BP, BRIP1, BSG, CA12, CALM2, CALR, CANX, CAPNS1, CCDC57, CCNI, CCSER2, CCT2, CCT7, CD46, CDC42SE2, CDK13, CDKAL1, CENPF, CENPK, CENPP, CEP89, CHD1, CHORDC1, CLASP2, CLINT1,
CLTC, CMIP, CMSS1, COMMD1, COMMD10, CORO2A, COX8A, CPNE8, CSDE1, CSGALNACT1, CSNK2A2, CTBP2, CUL1, CUL4A, DCAF7, DCBLD2, DDX56, DENND5B, DGKD, DHDDS, DHRS3, DHX9, DIAPH3, DIP2C, DIS3L2,
DLG1, DNAJC1, DNAJC10, DOCK5, DRC8, DSG2, DUSP16, DYNC1H1, EDF1, EFNA5, EGLN1, EHMT1, EIF2B3, EIF3A, EIF3J, EIF3K, EIF4G1, EIF5AL1, ELF2, ELP4, EMP2, ENO1, EPAS1, EPB41L1, EPN2,
EPRS1, ESF1, ETNK1, EVI5, EXOC4, EXT1, EXT2, EYA3, FADS2, FAF1, FANCA, FANCI, FAT1, FBL, FBXO11, FGB, FGG, FKBP4, FLNA, FLNB, FNBP4, FNDC3A, FOXK2, FTH1, FTL,
FXR1, G3BP1, GABRB3, GALNT15, GANAB, GAPDH, GDNF, GGNBP2, GINS1, GLIS3, GNAL, GNAQ, GNPDA1, GOLGA4, GOLGB1, GPATCH8, GPCPD1, GPD2, GPHN, GPRIN3, GRB2, GSE1, GSK3B, GSTCD, GTF2I,
GTF3C2, HADHA, HDAC4, HDLBP, HECTD4, HELLS, HJURP, HM13, HMGA2, HNRNPA2B1, HNRNPA3, HNRNPUL1, HSP90AA1, HSP90AB1, HSP90B1, HSPD1, ICE2, IFT81, IGF2BP3, IGFBP3, IMMP2L, IPO7, IQGAP1, IREB2, ITGB1,
KANSL1, KAT6B, KCMF1, KDELR1, KIF14, KIF21A, KMT2A, KNL1, KPNB1, KRT18, KRT7, KRT8, KRT81, KYNU, LAMA5, LAMC1, LARGE1, LARP1, LATS1, LDHA, LMAN1, LMTK2, LOC112694756, LRIF1, LRP1B,
LRP6, LRP8, LRRC58, LUC7L3, MAP7, MASTL, MBTPS1, MCU, MECP2, MED13L, MELK, MGA, MGST1, MINDY2, MKI67, MMS22L, MORC4, MPG, MRPS34, MSH3, MTDH, MTUS1, MUC5AC, MUC5B, MUSK,
MYCBP2, MYL6, MYO10, MYO1B, MYO1E, MYO9A, MZT2B, NAP1L1, NCAPG2, NCOA2, NEDD4L, NF1, NLN, NPLOC4, NR3C1, NRDC, NRP1, NSD1, NUCKS1, NUFIP2, NUP107, OLA1, P4HB, PA2G4, PABPC1,
PARP1, PBRM1, PCBP2, PDCD6IP, PDE10A, PDE4B, PDE4D, PDE7B, PDE8A, PDGFD, PDIA3, PDK4, PDLIM5, PEAK1, PECR, PFDN5, PFKP, PFN1, PGK1, PHACTR4, PHF14, PHF20, PHGDH, PHIP, PIP4K2A,
PITRM1, PKM, PLEC, PLEKHA6, POLK, POLR1A, POLR2A, POLR2L, POTEF, PPIB, PPM1G, PPP1R12A, PPP3CA, PPRC1, PRC1, PRKCE, PRKCSH, PRKDC, PRMT3, PRRC2C, PSD3, PSMB7, PSMD1, PTAR1, PTCD3,
PTMA, PTPN11, PTPN9, PUM2, PUS7, QRICH1, RAB10, RABEP1, RABGAP1L, RACK1, RAD18, RAD51B, RAI14, RANBP2, RARS1, RBFOX3, RBM15, RBM25, RCOR1, RFWD3, RNF19A, RNGTT, ROBO1, ROCK2, RPL12,
RPL13A, RPL15, RPL19, RPL23, RPL23A, RPL29, RPL30, RPL32, RPL37, RPL7A, RPLP0, RPLP1, RPLP2, RPN1, RPS11, RPS12, RPS14, RPS16, RPS19, RPS2, RPS3, RPS5, RPS6KA3, RPSA, RPTOR,
RRM1, RSL1D1, SBF2, SBNO1, SDAD1, SEC11A, SEMA4B, SENP6, SEPTIN6, SEPTIN9, SET, SETD2, SETD5, SF3B2, SFPQ, SFTPA2, SGCD, SGO2, SHANK2, SHLD1, SIPA1L3, SLC12A2, SLC22A3, SLC2A3, SLC3A2,
SLC45A4, SLC71A2, SLTM, SMAD3, SMC4, SMCHD1, SMG1, SMG6, SMG7, SNRNP200, SNRPB, SNX5, SPTAN1, SPTBN1, SRBD1, SRPK1, SSRP1, ST6GAL2, STAG2, STX8, SUPT5H, SUPT6H, SUZ12, TACC2, TAF1,
TAGLN2, TANGO6, TATDN1, TCF7L2, TEAD1, TFAP2A, TGFBR2, TGM2, THRAP3, THSD4, TJP1, TKT, TLK1, TLN1, TM4SF1, TMEM131L, TMEM245, TMOD3, TMSB10, TMSB4X, TNFAIP8, TOGARAM1, TOP2A, TOPBP1, TP53,
TPI1, TPM3, TPR, TPX2, TRAF3, TRAPPC8, TRIM28, TUBA1B, TUBB, TUBGCP5, TVP23B, UBA2, UBC, UBE3C, UBL4A, UBN1, UHRF2, URI1, USP15, USP32, USP7, USP9X, VCAN, VEGFC, VIM,
VKORC1L1, VPS53, VPS72, WDHD1, WDR27, WDR44, WWC1, XPO1, XPO6, XPO7, XRCC5, YWHAQ, YY1, ZC3H3, ZFHX3, ZFR, ZMYM2, ZNF260, ZNF292, ZNF586, ZNF638, ZNF704, ZSCAN5A, ZSWIM6, ZZEF1
